Organism: Homo sapiens
Source: Harmonizome dataset Tahoe Therapeutics Tahoe 100M Perturbation Atlas
Set type: drug perturbation
Association: gene-drug perturbation associations by differential expression of gene following drug perturbation
Measurement: gene expression by RNA-seq

Increased expression (100):
- PDE4D (phosphodiesterase 4D)
- FTL (ferritin light chain)
- PM20D1 (peptidase M20 domain containing 1)
- GAPDH (glyceraldehyde-3-phosphate dehydrogenase)
- PITPNC1 (phosphatidylinositol transfer protein cytoplasmic 1)
- FTH1 (ferritin heavy chain 1)
- HSP90AA1 (heat shock protein 90 alpha family class A member 1)
- SMOC1 (SPARC related modular calcium binding 1)
- UBASH3B (ubiquitin associated and SH3 domain containing B)
- TBC1D8 (TBC1 domain family member 8)
- NFAT5 (nuclear factor of activated T cells 5)
- DOCK5 (dedicator of cytokinesis 5)
- RPS4Y1 (ribosomal protein S4 Y-linked 1)
- GPRC5A (G protein-coupled receptor class C group 5 member A)
- B2M (beta-2-microglobulin)
- MACF1 (microtubule actin crosslinking factor 1)
- ERO1A (endoplasmic reticulum oxidoreductase 1 alpha)
- FMNL2 (formin like 2)
- SAMD4A (sterile alpha motif domain containing 4A)
- HIVEP2 (HIVEP zinc finger 2)
- ASPH (aspartate beta-hydroxylase)
- UBR5 (ubiquitin protein ligase E3 component n-recognin 5)
- WAC (WW domain containing adaptor with coiled-coil)
- RPL19 (ribosomal protein L19)
- TAF15 (TATA-box binding protein associated factor 15)
- KTN1 (kinectin 1)
- SHANK2 (SH3 and multiple ankyrin repeat domains 2)
- PABPC1 (poly(A) binding protein cytoplasmic 1)
- CALR (calreticulin)
- RICTOR (RPTOR independent companion of MTOR complex 2)
- PTPRJ (protein tyrosine phosphatase receptor type J)
- TPM3 (tropomyosin 3)
- ARHGAP26 (Rho GTPase activating protein 26)
- LMNA (lamin A/C)
- FNDC3B (fibronectin type III domain containing 3B)
- LPP (LIM domain containing preferred translocation partner in lipoma)
- IGFBP3 (insulin like growth factor binding protein 3)
- TRA2A (transformer 2 alpha homolog)
- STAT3 (signal transducer and activator of transcription 3)
- UTRN (utrophin)
- MLLT10 (MLLT10 histone lysine methyltransferase DOT1L cofactor)
- MYOF (myoferlin)
- ITGB1 (integrin subunit beta 1)
- GALNT2 (polypeptide N-acetylgalactosaminyltransferase 2)
- AKAP13 (A-kinase anchoring protein 13)
- CSGALNACT1 (chondroitin sulfate N-acetylgalactosaminyltransferase 1)
- EEF2 (eukaryotic translation elongation factor 2)
- HSP90B1 (heat shock protein 90 beta family member 1)
- LANCL1 (LanC like glutathione S-transferase 1)
- ZNF292 (zinc finger protein 292)
- NR4A2 (nuclear receptor subfamily 4 group A member 2)
- HSPA5 (heat shock protein family A (Hsp70) member 5)
- RPL23 (ribosomal protein L23)
- PMEPA1 (prostate transmembrane protein, androgen induced 1)
- ATXN1 (ataxin 1)
- HELZ (helicase with zinc finger)
- DOCK4 (dedicator of cytokinesis 4)
- PDE10A (phosphodiesterase 10A)
- BASP1 (brain abundant membrane attached signal protein 1)
- S100A6 (S100 calcium binding protein A6)
- MKLN1 (muskelin 1)
- PLOD2 (procollagen-lysine,2-oxoglutarate 5-dioxygenase 2)
- PPP6R3 (protein phosphatase 6 regulatory subunit 3)
- KYNU (kynureninase)
- ARIH1 (ariadne RBR E3 ubiquitin protein ligase 1)
- SMAD2 (SMAD family member 2)
- BMP6 (bone morphogenetic protein 6)
- PDE8A (phosphodiesterase 8A)
- PHLDB2 (pleckstrin homology like domain family B member 2)
- S100A10 (S100 calcium binding protein A10)
- MYH9 (myosin heavy chain 9)
- BZW2 (basic leucine zipper and W2 domains 2)
- FAM107B (family with sequence similarity 107 member B)
- GBE1 (1,4-alpha-glucan branching enzyme 1)
- HLA-B (major histocompatibility complex, class I, B)
- EIF1 (eukaryotic translation initiation factor 1)
- AGAP1 (ArfGAP with GTPase domain, ankyrin repeat and PH domain 1)
- CYP24A1 (cytochrome P450 family 24 subfamily A member 1)
- HSP90AB1 (heat shock protein 90 alpha family class B member 1)
- BNIP3L (BCL2 interacting protein 3 like)
- RBPJ (recombination signal binding protein for immunoglobulin kappa J region)
- HNRNPU (heterogeneous nuclear ribonucleoprotein U)
- PFN1 (profilin 1)
- FGB (fibrinogen beta chain)
- TFG (trafficking from ER to golgi regulator)
- ELL2 (elongation factor for RNA polymerase II 2)
- FBXL20 (F-box and leucine rich repeat protein 20)
- SIK3 (SIK family kinase 3)
- ATP1B3 (ATPase Na+/K+ transporting subunit beta 3)
- RPLP0 (ribosomal protein lateral stalk subunit P0)
- ZSWIM6 (zinc finger SWIM-type containing 6)
- AP2B1 (adaptor related protein complex 2 subunit beta 1)
- ITCH (itchy E3 ubiquitin protein ligase)
- COPA (coat protein complex I subunit alpha)
- HNRNPA1 (heterogeneous nuclear ribonucleoprotein A1)
- LAMA5 (laminin subunit alpha 5)
- EPAS1 (endothelial PAS domain protein 1)
- SRRM2 (serine/arginine repetitive matrix 2)
- NQO1 (NAD(P)H quinone dehydrogenase 1)
- GPBP1 (GC-rich promoter binding protein 1)

Decreased expression (100):
- MT2A (metallothionein 2A)
- TXNRD1 (thioredoxin reductase 1)
- TM4SF1 (transmembrane 4 L six family member 1)
- EGR1 (early growth response 1)
- GRAMD1B (GRAM domain containing 1B)
- CXCL8 (C-X-C motif chemokine ligand 8)
- IER3 (immediate early response 3)
- NAV3 (neuron navigator 3)
- ACTG1 (actin gamma 1)
- AKAP12 (A-kinase anchoring protein 12)
- THSD4 (thrombospondin type 1 domain containing 4)
- HDAC9 (histone deacetylase 9)
- MCL1 (MCL1 apoptosis regulator, BCL2 family member)
- BICC1 (BicC family RNA binding protein 1)
- ROBO2 (roundabout guidance receptor 2)
- MAP1B (microtubule associated protein 1B)
- AK1 (adenylate kinase 1)
- TMSB10 (thymosin beta 10)
- MTHFD1L (methylenetetrahydrofolate dehydrogenase (NADP+ dependent) 1 like)
- TPM4 (tropomyosin 4)
- TFPI2 (tissue factor pathway inhibitor 2)
- ERRFI1 (ERBB receptor feedback inhibitor 1)
- OSMR (oncostatin M receptor)
- SLC7A11 (solute carrier family 7 member 11)
- KLF6 (KLF transcription factor 6)
- SEMA3A (semaphorin 3A)
- ZNF804A (zinc finger protein 804A)
- ETS1 (ETS proto-oncogene 1, transcription factor)
- ABL2 (ABL proto-oncogene 2, non-receptor tyrosine kinase)
- HMOX1 (heme oxygenase 1)
- DGKD (diacylglycerol kinase delta)
- NRG1 (neuregulin 1)
- VMP1 (vacuole membrane protein 1)
- NPC1 (NPC intracellular cholesterol transporter 1)
- MKI67 (marker of proliferation Ki-67)
- PTGS2 (prostaglandin-endoperoxide synthase 2)
- DST (dystonin)
- RPS29 (ribosomal protein S29)
- PHLDA1 (pleckstrin homology like domain family A member 1)
- TFPI (tissue factor pathway inhibitor)
- NABP1 (nucleic acid binding protein 1)
- KLF7 (KLF transcription factor 7)
- RTN4 (reticulon 4)
- INHBA (inhibin subunit beta A)
- VIM (vimentin)
- TBC1D19 (TBC1 domain family member 19)
- PYGL (glycogen phosphorylase L)
- SLC4A7 (solute carrier family 4 member 7)
- THBS1 (thrombospondin 1)
- IER2 (immediate early response 2)
- BICD1 (BICD cargo adaptor 1)
- HIBADH (3-hydroxyisobutyrate dehydrogenase)
- CD44 (CD44 molecule (IN blood group))
- UPP1 (uridine phosphorylase 1)
- JUN (Jun proto-oncogene, AP-1 transcription factor subunit)
- NEDD4L (NEDD4 like E3 ubiquitin protein ligase)
- FRMD6 (FERM domain containing 6)
- RPL37A (ribosomal protein L37a)
- RASAL2 (RAS protein activator like 2)
- FLNB (filamin B)
- RPL4 (ribosomal protein L4)
- BABAM2 (BRISC and BRCA1 A complex member 2)
- MARCHF4 (membrane associated ring-CH-type finger 4)
- KCNQ5 (potassium voltage-gated channel subfamily Q member 5)
- TUBB4B (tubulin beta 4B class IVb)
- SMURF2 (SMAD specific E3 ubiquitin protein ligase 2)
- IGF2 (insulin like growth factor 2)
- KLHL5 (kelch like family member 5)
- DDAH1 (dimethylarginine dimethylaminohydrolase 1)
- CDCP1 (CUB domain containing protein 1)
- SLC39A11 (solute carrier family 39 member 11)
- ARL5B (ARF like GTPase 5B)
- RPLP2 (ribosomal protein lateral stalk subunit P2)
- WDR43 (WD repeat domain 43)
- S100A11 (S100 calcium binding protein A11)
- SQSTM1 (sequestosome 1)
- ATF4 (activating transcription factor 4)
- MYL12A (myosin light chain 12A)
- NAALADL2 (N-acetylated alpha-linked acidic dipeptidase like 2)
- NSRP1 (nuclear speckle splicing regulatory protein 1)
- EXT1 (exostosin glycosyltransferase 1)
- MAP4 (microtubule associated protein 4)
- FRMD4A (FERM domain containing 4A)
- MAP3K20 (mitogen-activated protein kinase kinase kinase 20)
- TDP2 (tyrosyl-DNA phosphodiesterase 2)
- ASNS (asparagine synthetase (glutamine-hydrolyzing))
- IARS1 (isoleucyl-tRNA synthetase 1)
- UAP1 (UDP-N-acetylglucosamine pyrophosphorylase 1)
- OGFRL1 (opioid growth factor receptor like 1)
- TUBB (tubulin beta class I)
- LRRFIP1 (LRR binding FLII interacting protein 1)
- RIN2 (Ras and Rab interactor 2)
- SLC38A1 (solute carrier family 38 member 1)
- KPNB1 (karyopherin subunit beta 1)
- RAB7A (RAB7A, member RAS oncogene family)
- PABPC4 (poly(A) binding protein cytoplasmic 4)
- EIF2S3 (eukaryotic translation initiation factor 2 subunit gamma)
- LIMA1 (LIM domain and actin binding 1)
- GPATCH2L (G-patch domain containing 2 like)
- CENPF (centromere protein F)

Set: AT7519_NCI-H2030
AT7519 perturbation in NCI-H2030 cell line (Tahoe Therapeutics)
